Organism: Homo sapiens
Source: Enrichr library RNAseq Automatic GEO Signatures Human
Set type: genes differentially expressed between conditions of a GEO RNA-seq study

Up-regulated or higher (250):
UBA52, B2M, RPS9, RPS12, PXDN, RPL31, FTH1, BANF1, CHCHD2, RPL36A, HSPB1, TXNDC5, GALNT1, ATP1A1, IFITM3, RPL36, RPS21, CD59, ITGB1, PGK1, RPL35, CNBP, ARPC2, ATP5F1E, SERF2,
UQCRH, RPS15A, PTMA, SNRPD2, RPL37A, RPL8, PEBP1, PRDX5, H2AZ1, RPS19, FBN1, ATP5F1B, YWHAE, NDUFS5, LAMP1, LAMB1, ENO1, RPL22, CD63, TPM4, TIMP2, S100A6, RPS29, RPS16, PERP,
ARF1, RPL38, HLA-C, RPL29, FBLN1, CAPN2, YBX1, RPS26, FAU, LGALS1, ACTG1, RPLP1, TMSB4X, TPM1, PRELID1, COL4A1, UBB, DSTN, MORF4L2, RPS17, H3-3A, COTL1, CAP1, HSP90B1, CLIC1,
CDC42, PKM, P4HB, EIF3C, CLTA, TGFBI, RPS27A, RPL14, SLIRP, TMBIM6, MCAM, RPS4X, SLC25A5, ANXA1, TPI1, HDLBP, ITGAV, PSMA7, KRT7, ST13, LRRC59, EEF2, LMNA, VIM, FSTL1,
TPM3, CYCS, S100A10, CD44, OAZ1, RPL37, PGAM1, DAP, MRFAP1, RPL34, TMA7, RPL39, EEF1G, BTF3, ANXA5, PSAP, HINT1, TUBA1B, EIF4H, EIF5A, PLP2, HSPE1, PRDX1, RPS5, TKT,
C1QBP, PPP1R14B, MYH9, BASP1, RPL15, TXN, OXCT1, RPS14, YWHAZ, MIF, CCT5, RPL30, RPL41P2, LDHB, CAVIN1, KRT17, RPS7, SERBP1, ARPC4, EEF1B2, MYL6, GANAB, NQO1, CSDE1, RPL35A,
RPL19, BTBD9, RPS15, GNB1, YWHAQ, CAPZB, VDAC1, ACTN1, TAGLN, SUB1, HLA-B, HNRNPA3, RPL6, SRP9, CFL1, GNAS, ATP5MF, PPIB, ATP5MC2, CD24, TUBB, PTMS, FKBP4, RPL27, RPL18,
SRP14, EEF1A1, MSN, HMGB1, TLN1, FTL, ACTR3, TAGLN2, LDHA, PLS3, CDKN2A, RPS27, XRCC6, RPL7, S100A11, RPS3, NACA, RPS6, AP2B1, CSRP1, MTPN, STMN1, FOLR1, KDELR2, RPL24,
CAV1, GAPDH, ACTN4, TMSB10, STRAP, SKP1, XRCC5, PRDX6, ALDOA, PFN1, FLNA, RPL11, BSG, CLU, ATP5IF1, APP, ANXA2, NME2, ACTB, HSPD1, TPM2, IRAK1, NUCKS1, S100A4, UQCRQ,
FSCN1, TUBA4A, PPIA, PHB1, KRT8, L1CAM, NPM1, TCP1, RPS25, RPL9P8, RHOA, RPL26, MYL12B, COL4A2, RPS10, RPS23, RPS24, S100A16, COL5A1, RTN4, EIF3I, WDR1, TUBB6, CTNNA1, RPLP0

Down-regulated or lower (250):
ABCC2 AC010970.2 ACVR2B ADAMTS1 ADCY9 AFG3L1P AJM1 AKAP13 ANGEL1 ANK3 ANKRD36 ARID5B ARRDC1 ASS1 AUP1 B3GNT7 BIRC6 BRD2 BRF1 BRWD1 C19orf48P CCNF CCNL1 CCNT1 CCZ1B
CDC25A CDC5L CDT1 CEBPB CEP295 CFAP54 CHD1 CHD7 CLK1 CLK3 COX7C CSAD CSKMT CSTF1 CYSLTR1 DBP DDIT4 DDX39B DGCR8 DKC1 DKK1 DNAJB12 DNASE1 EED EIF1AXP1
EIF4A1 EIF4A2 ELF3 ENKD1 FAM53C FANCA FASTKD4 FSD2 GABRE GAN GAREM2 GJC1 GNL3 GPRC5A H1-4 H2AC11 H2AC13 H2AC18 H2AC25 H2AC6 H2AC8 H2BC15 H2BC18 H2BC21 H2BC26
H2BC4 H2BC5 H2BC7 H2BC8 H2BC9 H3C10 H3C14 H3C15 H3C8 H4C11 H4C14 H4C15 H4C16 H4C5 H4C8 H4C9 HINFP HINT3 HSPA8 ID1 ING1 INTS6 JAM3 KAT7 KDM2B
KDM6A KLF4 KLHL21 KMT2D KPNA5 LRIG2 LRRC37A LRRC37A4P LTO1 MDM2 MDN1 MED17 MGA MID1IP1 MST1R MTRNR2L1 NAV3 NBPF10 NBPF9 NEU3 NGDN NOP53 NOP56 NRDE2 PHB2
PHF12 PHLPP2 PLCG2 PLEKHA6 POLH POLR2J3 POLR3A POM121C PPP1R10 PPP1R15B PPRC1 PRDM15 PTCH2 PUM2 RABGGTB RACK1 RANBP1 RAPGEF6 RASEF RBM5 RBM7 RBMX REL RGS16 RHOB
RIMBP3C RIMKLB RP1-34B20.21 RP11-47I22.4 RP11-488L18.4 RP11-864I4.1 RPAP2 RPL10 RPL13 RPL13A RPL17 RPL18A RPL21 RPL22L1 RPL23 RPL23A RPL27A RPL3 RPL32 RPL4 RPL5 RPL7A RPS11 RPS13 RPS2
RPS20 RPS3A RPS8 RPSA RSRC2 SACK1A SCYL3 SDHAP1 SFT2D2 SGK1 SHF SHISA9 SIAE SIN3A SLC12A3 SLC38A2 SLF1 SLITRK5 SMG1P1 SNHG32 SNHG33 SPIRE2 SPPL2B SRGAP1 SRSF5
SSBP2 STK11 SULT1B1 SUV39H1 TAF1D TBX3 TENT4A TFAP2A TFAP4 TGIF1 TICRR TLE3 TMC5 TMEM107 TOP3A TPT1 TRMT5 TTI2 USP8 VEGFA VMP1 WAPL WASH5P WDPCP WDR43
WDR73 WDR74 WEE1 ZBED5 ZBTB25 ZC3H12A ZCCHC8 ZDHHC23 ZFHX3 ZFP36L2 ZMYM2 ZNF333 ZNF354B ZNF397 ZNF431 ZNF432 ZNF445 ZNF507 ZNF562 ZNF638 ZNF672 ZNF740 ZNF75A ZNF8 ZNFX1

Gene set: Screen Isoginkgetin Blocks Elongation GSE86857 11
Study: GSE86857
